Gene list: BRD-K13390322_AT-7519_HME1_3_h_3.33_um
Species: Homo sapiens
Database: Harmonizome dataset LINCS L1000 CMAP Signatures of Differentially Expressed Genes for Small Molecules
Set type: small molecule perturbation
Association: gene-small molecule associations by differential expression of gene following small molecule perturbation
Measurement: gene expression by L1000 assay

Increased expression (73):
- 1060P11.3
- ADA2 (adenosine deaminase 2)
- ADH1B (alcohol dehydrogenase 1B (class I), beta polypeptide)
- ADI1 (acireductone dioxygenase 1)
- ANXA3 (annexin A3)
- ANXA4 (annexin A4)
- AP2S1 (adaptor related protein complex 2 subunit sigma 1)
- APOD (apolipoprotein D)
- ARL3 (ARF like GTPase 3)
- ASNS (asparagine synthetase (glutamine-hydrolyzing))
- BACE2 (beta-secretase 2)
- BCAT1 (branched chain amino acid transaminase 1)
- BCHE (butyrylcholinesterase)
- CDH1 (cadherin 1)
- CEACAM6 (CEA cell adhesion molecule 6)
- CEP57 (centrosomal protein 57)
- CETN2 (centrin 2)
- CETN3 (centrin 3)
- CFB (complement factor B)
- COL3A1 (collagen type III alpha 1 chain)
- CP (ceruloplasmin)
- CPE (carboxypeptidase E)
- CTTN (cortactin)
- CYB5B (cytochrome b5 type B)
- CYB5R1 (cytochrome b5 reductase 1)
- EIF2S3 (eukaryotic translation initiation factor 2 subunit gamma)
- EIF5A (eukaryotic translation initiation factor 5A)
- EPCAM (epithelial cell adhesion molecule)
- FGB (fibrinogen beta chain)
- FGG (fibrinogen gamma chain)
- FZD6 (frizzled class receptor 6)
- GLG1 (golgi glycoprotein 1)
- GPC4 (glypican 4)
- GSN (gelsolin)
- HDGFL3 (HDGF like 3)
- HP (haptoglobin)
- HSD17B4 (hydroxysteroid 17-beta dehydrogenase 4)
- IFI6 (interferon alpha inducible protein 6)
- IFITM1 (interferon induced transmembrane protein 1)
- IFITM3 (interferon induced transmembrane protein 3)
- IGFBP2 (insulin like growth factor binding protein 2)
- ISYNA1 (inositol-3-phosphate synthase 1)
- JAG2 (jagged canonical Notch ligand 2)
- LAPTM4B (lysosomal protein transmembrane 4 beta)
- MAGEA3 (MAGE family member A3)
- MAGEA6 (MAGE family member A6)
- MAGED2 (MAGE family member D2)
- MAP1B (microtubule associated protein 1B)
- NPTX2 (neuronal pentraxin 2)
- NUPR1 (nuclear protein 1, transcriptional regulator)
- OAT (ornithine aminotransferase)
- PAPSS1 (3'-phosphoadenosine 5'-phosphosulfate synthase 1)
- PFKM (phosphofructokinase, muscle)
- PLBD1 (phospholipase B domain containing 1)
- PLPP2 (phospholipid phosphatase 2)
- POSTN (periostin)
- PRDX2 (peroxiredoxin 2)
- PRSS21 (serine protease 21)
- PSPH (phosphoserine phosphatase)
- QPCT (glutaminyl-peptide cyclotransferase)
- QPRT (quinolinate phosphoribosyltransferase)
- RAD51C (RAD51 paralog C)
- RNF130 (ring finger protein 130)
- SDC2 (syndecan 2)
- SH3YL1 (SH3 and SYLF domain containing 1)
- SKP1 (S-phase kinase associated protein 1)
- SLC12A2 (solute carrier family 12 member 2)
- ST6GAL1 (ST6 beta-galactoside alpha-2,6-sialyltransferase 1)
- TNNC1 (troponin C1, slow skeletal and cardiac type)
- TPD52L1 (TPD52 like 1)
- TPGS2 (tubulin polyglutamylase complex subunit 2)
- TPM2 (tropomyosin 2)
- TWIST1 (twist family bHLH transcription factor 1)

Decreased expression (165):
HEXIM1, BASP1, SMAD1, MAP7, NUP62, CYTH1, PFKP, F3, PMM2, IER2, FEM1B, TIPARP, NFIL3, NAV3, EIF5, SLC5A3, CHST2, DNAJB1, SDC4, DYRK1A, CAB39, GADD45B, CCL20, KCNJ16, ADO,
TXLNA, TUBB4B, AMOTL2, PLPP3, RAE1, BMP2, BHLHE40, RELB, VEGFA, AKAP12, BIRC2, DUSP6, SAMD4A, SPRY2, HERPUD1, KLF9, DLC1, ABL1, CDC42EP4, NRIP1, MCL1, DYRK2, NR3C1, SERPINB2, DUSP1,
MIR22HG, ZFAND5, DHRS2, CEBPB, KLF6, MED13, AHNAK, BTG1, CHIC2, CANT1, TSC22D2, VCAM1, TNFAIP3, KLF4, SPOCK1, CITED2, HOXA5, PLK2, RGS2, GGNBP2, HSPB8, DUSP5, UPP1, INAVA, ZFP36L2,
PPIF, CCNG2, DKFZP586I1420, WEE1, PDGFA, NET1, RND3, MME, JUND, FOXO1, HMOX1, RBM12, CHD7, CXCL13, RRAS2, HMGA2, PFKFB3, TOB2, ISG20L2, RHOB, PPP1R15A, FOSL1, TGIF1, PTX3, SGK1,
GATM, MARCKS, PLOD2, SERTAD2, RNMT, RNF19B, ARAP2, ICAM1, JUNB, FASTKD5, DUSP4, FRMD4B, RAP2B, YKT6, AHR, SUV39H1, MYC, HIVEP2, TCEAL9, CRIP1, MAP2K3, CDC25A, SLC16A3, SLC20A1, ZMIZ1,
SLC38A1, NEDD4L, GADD45A, MAPK6, EPB41L3, CCN1, MAT2A, HBEGF, CDCA4, RIN2, DDX3Y, BACH1, YTHDF1, SLC30A1, ARF6, JUN, CDKN2AIP, ZNF22, NFKB1, HILPDA, RRAGC, SMAD3, NFKBIA, RBM15, TEX10,
LDLR, ELL2, ADM, EHD1, FEM1C, ZEB2, MAFF, GSPT2, SNAP25, DDIT4, CBLB, TNFRSF1A, IER5, FHL2, WIPF2
